Organism: Homo sapiens
Source: Harmonizome dataset Carcinogenome Chemical Perturbation Carcinogenicity Signatures
Set type: small molecule perturbation
Association: gene-small molecule perturbation associations by differential expression of gene following small molecule perturbation
Measurement: gene expression by L1000 assay

Increased expression (14):
PPARG, MNAT1, PEX11A, EPHB2, HBB, ADRB2, ZBTB35, CCNA1, CCNF, TRIP10, HBA1, IKZF1, PYCR1, TYK2

Decreased expression (8):
- HACD3 (3-hydroxyacyl-CoA dehydratase 3)
- OXA1L (OXA1L mitochondrial inner membrane insertase)
- CCDC86 (coiled-coil domain containing 86)
- ETFB (electron transfer flavoprotein subunit beta)
- NT5DC2 (5'-nucleotidase domain containing 2)
- KRT14 (keratin 14)
- DDB1 (damage specific DNA binding protein 1)
- EEF2KMT (eukaryotic elongation factor 2 lysine methyltransferase)

Set: CRCGN017_MCF10A.WT.HP_24H:D16
chlorpropamide 100.46 um perturbation at 24 h in MCF10A.WT.HP (Carcinogenome)
